6hr etoposide
Rattus norvegicus, Enrichr library TG GATES 2020

Set type: genes differentially expressed in rat or human cells and tissues after a compound
Resource: https://toxico.nibiohn.go.jp/english/

Genes (41):
- Mbnl2 (muscleblind-like splicing regulator 2)
- Esr1 (estrogen receptor 1)
- Abcg1 (ATP binding cassette subfamily G member 1)
- RGD1559600 (RGD1559600)
- Csnk2a1 (casein kinase 2 alpha 1)
- Als2cl (ALS2 C-terminal like)
- Adam8 (ADAM metallopeptidase domain 8)
- Evc (EvC ciliary complex subunit 1)
- Ncapd2 (non-SMC condensin I complex, subunit D2)
- Gpm6a (glycoprotein m6a)
- Rbms1 (RNA binding motif, single stranded interacting protein 1)
- Jmjd1c (jumonji domain containing 1C)
- RT1-CE5 (RT1 class I, locus CE5)
- G6pc2 (glucose-6-phosphatase catalytic subunit 2)
- Itsn2 (intersectin 2)
- Commd1 (copper metabolism domain containing 1)
- Palmd (palmdelphin)
- Jun (Jun proto-oncogene, AP-1 transcription factor subunit)
- Hmmr (hyaluronan-mediated motility receptor)
- Asap2 (ArfGAP with SH3 domain, ankyrin repeat and PH domain 2)
- Eml4 (EMAP like 4)
- Cpa3 (carboxypeptidase A3)
- Fem1b (fem-1 homolog B)
- Rt1-ec2 (RT1 class Ib, locus EC2)
- Mybl1 (MYB proto-oncogene like 1)
- Rec114 (REC114 meiotic recombination protein)
- Tamm41 (TAM41 mitochondrial translocator assembly and maintenance homolog)
- Cd24 (CD24 molecule)
- Dyrk2 (dual specificity tyrosine phosphorylation regulated kinase 2)
- Ubn1 (ubinuclein 1)
- Ap5z1 (adaptor related protein complex 5 subunit zeta 1)
- Nsmce3 (NSE3 component of SMC5/6 complex)
- Enpp5 (ectonucleotide pyrophosphatase/phosphodiesterase family member 5)
- Slc44a4 (solute carrier family 44, member 4)
- Ccng1 (cyclin G1)
- Mab21l3 (mab-21 like 3)
- Nufip2 (nuclear FMR1 interacting protein 2)
- Parp4 (poly (ADP-ribose) polymerase family, member 4)
- Net1 (neuroepithelial cell transforming 1)
- Rtf1 (Rtf1, Paf1/RNA polymerase II complex component, homolog (S. cerevisiae))
- Fbxw8 (F-box and WD repeat domain containing 8)
